Gene set: naftidrofuryl-1267
Species: Homo sapiens
Database: Harmonizome dataset CMAP Signatures of Differentially Expressed Genes for Small Molecules
Set type: small molecule perturbation
Association: gene-small molecule associations by differential expression of gene following small molecule perturbation
Measurement: gene expression by microarray

Increased expression (98):
- HDGFL3 (HDGF like 3)
- TCTN1 (tectonic family member 1)
- LPAR4 (lysophosphatidic acid receptor 4)
- ST3GAL6 (ST3 beta-galactoside alpha-2,3-sialyltransferase 6)
- UNC45A (unc-45 myosin chaperone A)
- PCDH11Y (protocadherin 11 Y-linked)
- ITGB1BP1 (integrin subunit beta 1 binding protein 1)
- CD58 (CD58 molecule)
- KLHL20 (kelch like family member 20)
- CHST8 (carbohydrate sulfotransferase 8)
- SRRT (serrate, RNA effector molecule)
- PIP5K1A (phosphatidylinositol-4-phosphate 5-kinase type 1 alpha)
- PLCH1 (phospholipase C eta 1)
- SPATA20 (spermatogenesis associated 20)
- HDLBP (high density lipoprotein binding protein)
- RBPMS (RNA binding protein, mRNA processing factor)
- LRRC8B (leucine rich repeat containing 8 VRAC subunit B)
- CGREF1 (cell growth regulator with EF-hand domain 1)
- TPD52 (tumor protein D52)
- MACF1 (microtubule actin crosslinking factor 1)
- LILRA2 (leukocyte immunoglobulin like receptor A2)
- LSM4 (LSM4 homolog, U6 small nuclear RNA and mRNA degradation associated)
- EML3 (EMAP like 3)
- CAPN3 (calpain 3)
- LSS (lanosterol synthase)
- NCBP1 (nuclear cap binding protein subunit 1)
- H2AC14 (H2A clustered histone 14)
- CDH10 (cadherin 10)
- CDKN2A (cyclin dependent kinase inhibitor 2A)
- FCF1 (FCF1 rRNA-processing protein)
- SERPINI2 (serpin family I member 2)
- BMP1 (bone morphogenetic protein 1)
- INHBA (inhibin subunit beta A)
- HIF1AN (hypoxia inducible factor 1 subunit alpha inhibitor)
- TNFRSF12A (TNF receptor superfamily member 12A)
- NRP1 (neuropilin 1)
- GRPR (gastrin releasing peptide receptor)
- AP1S1 (adaptor related protein complex 1 subunit sigma 1)
- RNF14 (ring finger protein 14)
- SPR (sepiapterin reductase)
- FAS (Fas cell surface death receptor)
- ELL2 (elongation factor for RNA polymerase II 2)
- B4GALT4 (beta-1,4-galactosyltransferase 4)
- WWOX (WW domain containing oxidoreductase)
- ORC4 (origin recognition complex subunit 4)
- SMARCA2 (SWI/SNF related BAF chromatin remodeling complex subunit ATPase 2)
- MAGOH2P (mago homolog 2, pseudogene)
- TLCD3A (TLC domain containing 3A)
- PRKCH (protein kinase C eta)
- VPS37A (VPS37A subunit of ESCRT-I)
- RELN (reelin)
- BBOF1 (basal body orientation factor 1)
- BTBD8 (BTB domain containing 8)
- TAF1C (TATA-box binding protein associated factor, RNA polymerase I subunit C)
- DND1 (DND microRNA-mediated repression inhibitor 1)
- TTLL5 (tubulin tyrosine ligase like 5)
- ITGB4 (integrin subunit beta 4)
- TNKS2 (tankyrase 2)
- IL27RA (interleukin 27 receptor subunit alpha)
- PPM1H (protein phosphatase, Mg2+/Mn2+ dependent 1H)
- IL6ST (interleukin 6 cytokine family signal transducer)
- CTSZ (cathepsin Z)
- EXTL3 (exostosin like glycosyltransferase 3)
- EDC3 (enhancer of mRNA decapping 3)
- NMT2 (N-myristoyltransferase 2)
- CELSR1 (cadherin EGF LAG seven-pass G-type receptor 1)
- SBNO2 (strawberry notch homolog 2)
- TUBA3C (tubulin alpha 3c)
- ABCB4 (ATP binding cassette subfamily B member 4)
- SLC16A4 (solute carrier family 16 member 4)
- CDS2 (CDP-diacylglycerol synthase 2)
- METTL2B (methyltransferase 2B, tRNA N3-cytidine)
- KCTD2 (potassium channel tetramerization domain containing 2)
- LIN7A (lin-7 cell polarity scaffold A)
- TNS1 (tensin 1)
- FZR1 (fizzy and cell division cycle 20 related 1)
- PTCH1 (patched 1)
- PPP3R1 (protein phosphatase 3 regulatory subunit B, alpha)
- KLK5 (kallikrein related peptidase 5)
- PRB1 (proline rich protein BstNI subfamily 1)
- ASPSCR1 (ASPSCR1 tether for SLC2A4, UBX domain containing)
- TUT1 (terminal uridylyl transferase 1, U6 snRNA-specific)
- TPD52L1 (TPD52 like 1)
- ZDHHC18 (zDHHC palmitoyltransferase 18)
- CDK20 (cyclin dependent kinase 20)
- HK2 (hexokinase 2)
- BCAS3 (BCAS3 microtubule associated cell migration factor)
- RRN3P1 (RRN3 pseudogene 1)
- ERCC4 (ERCC excision repair 4, endonuclease catalytic subunit)
- TRPV6 (transient receptor potential cation channel subfamily V member 6)
- PTAFR (platelet activating factor receptor)
- BNIP1 (BCL2 interacting protein 1)
- BCAR3 (BCAR3 adaptor protein, NSP family member)
- MTSS2 (MTSS I-BAR domain containing 2)
- HNRNPA3P1 (heterogeneous nuclear ribonucleoprotein A3 pseudogene 1)
- ZNF197 (zinc finger protein 197)
- PADI2 (peptidyl arginine deiminase 2)
- DTNA (dystrobrevin alpha)

Decreased expression (99):
- TRPS1 (transcriptional repressor GATA binding 1)
- STX17 (syntaxin 17)
- SLC2A6 (solute carrier family 2 member 6)
- MXD3 (MAX dimerization protein 3)
- ZC2HC1A (zinc finger C2HC-type containing 1A)
- ASB13 (ankyrin repeat and SOCS box containing 13)
- DHX38 (DEAH-box helicase 38)
- TSSC4 (tumor suppressing subtransferable candidate 4)
- THEM6 (thioesterase superfamily member 6)
- CHMP1A (charged multivesicular body protein 1A)
- SDC4 (syndecan 4)
- TMEM260 (transmembrane protein 260)
- JUNB (JunB proto-oncogene, AP-1 transcription factor subunit)
- CLDN15 (claudin 15)
- MMACHC (metabolism of cobalamin associated C)
- PRDM13 (PR/SET domain 13)
- SIPA1 (signal-induced proliferation-associated 1)
- SNIP1 (Smad nuclear interacting protein 1)
- MINDY1 (MINDY lysine 48 deubiquitinase 1)
- SLC44A1 (solute carrier family 44 member 1)
- PIM2 (Pim-2 proto-oncogene, serine/threonine kinase)
- DNAJC17 (DnaJ heat shock protein family (Hsp40) member C17)
- BRMS1 (BRMS1 transcriptional repressor and anoikis regulator)
- PELP1 (proline, glutamate and leucine rich protein 1)
- SCAF4 (SR-related CTD associated factor 4)
- IFT46 (intraflagellar transport 46)
- AHCTF1 (AT-hook containing transcription factor 1)
- METTL8 (methyltransferase 8, tRNA N3-cytidine)
- N4BP2L2-IT2 (N4BPL2 intronic transcript 2)
- STON1 (stonin 1)
- GPSM3 (G protein signaling modulator 3)
- AGO1 (argonaute RISC component 1)
- FBXL15 (F-box and leucine rich repeat protein 15)
- STIM1 (stromal interaction molecule 1)
- NRGN (neurogranin)
- NMB (neuromedin B)
- TP53BP1 (tumor protein p53 binding protein 1)
- KMT5A (lysine methyltransferase 5A)
- CIT (citron rho-interacting serine/threonine kinase)
- VILL (villin like)
- SLC17A5 (solute carrier family 17 member 5)
- MACIR (macrophage immunometabolism regulator)
- TRIM68 (tripartite motif containing 68)
- IPO4 (importin 4)
- ADA2 (adenosine deaminase 2)
- SLC17A9 (solute carrier family 17 member 9)
- CCRL2 (C-C motif chemokine receptor like 2)
- BLVRB (biliverdin reductase B)
- UEVLD (UEV and lactate/malate dehyrogenase domains)
- COQ3 (coenzyme Q3, methyltransferase)
- TMEM115 (transmembrane protein 115)
- MCOLN1 (mucolipin TRP cation channel 1)
- KAT2A (lysine acetyltransferase 2A)
- CEL (carboxyl ester lipase)
- IGFLR1 (IGF like family receptor 1)
- PLEKHA2 (pleckstrin homology domain containing A2)
- GAMT (guanidinoacetate N-methyltransferase)
- TAF15 (TATA-box binding protein associated factor 15)
- HAUS6 (HAUS augmin like complex subunit 6)
- DUSP2 (dual specificity phosphatase 2)
- GATC (glutamyl-tRNA amidotransferase subunit C)
- MGC12488
- TOR4A (torsin family 4 member A)
- TLE5 (TLE family member 5, transcriptional modulator)
- PARG (poly(ADP-ribose) glycohydrolase)
- ARHGAP12 (Rho GTPase activating protein 12)
- PKN1 (protein kinase N1)
- MFHAS1 (multifunctional ROCO family signaling regulator 1)
- C5AR1 (complement C5a receptor 1)
- NME3 (NME/NM23 nucleoside diphosphate kinase 3)
- FAM114A2 (family with sequence similarity 114 member A2)
- AP1B1 (adaptor related protein complex 1 subunit beta 1)
- NRBP1 (nuclear receptor binding protein 1)
- RHOBTB1 (Rho related BTB domain containing 1)
- ADAP2 (ArfGAP with dual PH domains 2)
- TACC3 (transforming acidic coiled-coil containing protein 3)
- GNL1 (G protein nucleolar 1)
- APOBR (apolipoprotein B receptor)
- LAMP5 (lysosome associated membrane protein 5)
- OGDH (oxoglutarate dehydrogenase)
- RBM42 (RNA binding motif protein 42)
- CEP295 (centrosomal protein 295)
- CDK9 (cyclin dependent kinase 9)
- PLIN3 (perilipin 3)
- USP5 (ubiquitin specific peptidase 5)
- SPATS2 (spermatogenesis associated serine rich 2)
- TM7SF3 (transmembrane 7 superfamily member 3)
- LRRC37A3 (leucine rich repeat containing 37 member A3)
- RHBDF2 (rhomboid 5 homolog 2)
- TRAF6 (TNF receptor associated factor 6)
- PHGDH (phosphoglycerate dehydrogenase)
- ABCF3 (ATP binding cassette subfamily F member 3)
- PIP5K1C (phosphatidylinositol-4-phosphate 5-kinase type 1 gamma)
- CCDC6 (coiled-coil domain containing 6)
- ZNF37BP (zinc finger protein 37B, pseudogene)
- YIPF1 (Yip1 domain family member 1)
- NOL12 (nucleolar protein 12)
- DEPDC1 (DEP domain containing 1)
- GRWD1 (glutamate rich WD repeat containing 1)
